Organism: Mus musculus
Source: Enrichr library HDSigDB Mouse 2021
Set type: gene signatures collected for Huntington's disease research
Resource: https://www.hdinhd.org/

Genes (833):
Aak1, Acacb, Ache, Ackr3, Acot7, Actl6b, Actn1, Actn2, Actr3b, Adam23, Adamts3, Adamtsl3, Adarb1, Adcy1, Adcy3, Adcy9, Add2, Adgra3, Adgrb2, Adgrb3, Adm, Adora2a, Aebp1, Aff1, Agap2,
Agbl2, Agt, Ahcyl1, Ahnak, Ak1, Ak6, Aldh4a1, Ampd2, Amph, Angpt1, Ankhd1, Ano3, Anxa1, Anxa2, Ap1ar, Ap1s1, Ap3b2, Aplnr, Aqp1, Aqp4, Arg2, Arhgap32, Arhgap44, Arhgap5, Arhgdia,
Arhgef40, Arhgef9, Arpp19, Arpp21, Ascl1, Atp1a3, Atp2a2, Atp2b1, Atp2b2, Atp2b3, Atp6v1a, Atp6v1g2, Atp6v1h, Atp8a2, Atrnl1, Azgp1, B3galnt1, B3gnt2, B4galt6, Baiap2, Baz1a, Bbox1, Bcl11a, Bcl11b, Bcl2,
Bcl6, Bcr, Bex1, Bsn, Bspry, Btbd8, C1qa, C1qb, C3, C4b, Cacna1a, Cacna1d, Cacna1i, Cacna2d3, Cacnb2, Cacnb3, Cacnb4, Cacng3, Cacng4, Calb1, Cald1, Calm2, Calm3, Caly, Camk1g,
Camk2b, Camk4, Camkk2, Camkv, Camta1, Cap2, Cast, Cav1, Cbarp, Cbfb, Ccdc88c, Ccn1, Cd163, Cd44, Cdc14b, Cdc40, Cdc42, Cdc50a, Cdh12, Cdh19, Cdh6, Cdhr1, Cdk5, Cdk5r1, Cdk5r2,
Cdkn1c, Cdkn2d, Cdr1, Cdr2, Cebpd, Cep350, Cetn3, Cgref1, Chgb, Chl1, Chmp3, Chn1, Chrm3, Chst15, Cisd1, Cit, Ckap4, Clasp2, Clcn4, Clk1, Clmn, Clu, Cmtm6, Cnksr2, Cnnm1,
Cnr1, Coch, Col4a5, Col6a2, Cotl1, Cp, Cpne3, Crym, Csgalnact1, Csrnp3, Csrp1, Csrp2, Ctbp2, Ctsh, Cx3cl1, Cxcl12, Cxcl3, Cxcr4, Cyp46a1, Cyria, Daam1, Dach1, Dclk1, Dcph1, Dcx,
Ddit4, Ddn, Ddr2, Deaf1, Dennd1b, Depp1, Dera, Dgkb, Dgki, Diaph2, Diras2, Dkk3, Dlg2, Dlg4, Dlg5, Dlgap2, Dlgap4, Dmtn, Dmxl2, Dnajc12, Dnm1, Dock3, Dpp6, Dpy19l4, Dpyd,
Dpysl4, Drd1, Drd2, Dse, Dtna, Dusp8, Dync1i1, Ecm2, Ecpas, Eef1a2, Efemp1, Efhc1, Efhd1, Egr1, Egr3, Egr4, Eif4ebp3, Elovl4, Eml1, Emp1, Emp3, Emx2, Enah, Enc1, Entpd3,
Entpd6, Epcam, Ephb6, Erbb2, Erbin, Erlin2, Etv1, Evl, Eya1, Ezr, F12, Fabp5, Fads1, Fam107a, Fam149a, Fam216a, Fam3c, Far2, Fbxo3, Fbxo41, Fgf12, Fgf13, Fgf14, Fgf2, Fgfr1,
Fkbp11, Fkbp1a, Fkbp1b, Fnbp1, Fnbp1l, Focad, Foxn3, Foxp1, Fry, Fxyd7, Fzd5, Fzd8, G0s2, G3bp2, Gabarapl1, Gabra1, Gabra5, Gabrb3, Gabrd, Gabrg2, Gad1, Gad2, Gap43, Garre1, Gas7,
Gbp2b, Gde1, Gem, Gfap, Gja1, Glrb, Gls, Gls2, Gmnn, Gmpr, Gnai3, Gnal, Gnao1, Gnb1, Gnb5, Gng12, Gng3, Gng7, Golim4, Got1, Gp1bb, Gpc5, Gpr6, Gpr88, Gramd1c,
Gria1, Gria2, Gria3, Grin1, Grm1, Grm5, Guca1a, Gucy1a1, Gucy1b1, H2aj, Hcls1, Hcn2, Hdac1, Heph, Herc6, Hivep2, Hlf, Hmg20b, Hmgb2, Hmgcr, Homer1, Homer3, Hpca, Hpcal4, Hras,
Hrh3, Hsdl2, Hspa1a, Hspa1b, Hspb1, Hspb8, Htr2c, Htr4, Icam2, Icam5, Id1, Id2, Id3, Id4, Ids, Ier5, Ifitm1, Ifitm2, Ifrd1, Igsf1, Il13ra1, Il17rb, Il1rl1, Ina, Inhbb,
Inpp4a, Inpp5a, Inpp5f, Insm1, Ipcef1, Irf7, Itfg1, Itga6, Itgb1bp1, Itgb4, Itgb8, Itpka, Itpkb, Itpr1, Itpr2, Itprid2, Jcad, Jph3, Kalrn, Kank2, Katnb1, Kcnab1, Kcnab2, Kcnb1, Kcnd2,
Kcnd3, Kcnf1, Kcnh2, Kcnip2, Kcnj4, Kcnk1, Kcnn2, Kcnq2, Kcnv1, Kif3c, Kl, Klf2, Klf4, L1cam, Lamp2, Lamp5, Large1, Lbr, Lcat, Ldb2, Ldlr, Lgals3, Lgals8, Limk2, Lmo7,
Lpcat4, Lpl, Lrp2bp, Lrp4, Lrpap1, Lrrc1, Lrrn3, Lrrtm2, Ltbp3, Ltf, Lzts1, Lzts3, Mad1l1, Mafb, Maff, Magel2, Man2a1, Map2, Map2k1, Map4, Map4k4, Map4k5, Mapk1, Mapk9, Mapre3,
Marchf3, Marchf8, Mast3, Matn2, Mbnl2, Mcm5, Mctp1, Mdh1, Me3, Meg3, Mfsd2b, Mia3, Mknk2, Mkrn1, Mllt11, Mmd, Mme, Mn1, Mns1, Moap1, Mppe1, Mpped2, Msh2, Mthfd2, Mxra7,
Mybpc1, Mylk, Mylk3, Myot, Myt1l, N4bp2l2, Nab1, Nacc2, Nap1l2, Nbea, Ncan, Ncdn, Ndrg4, Ndst3, Neat1, Necap1, Nedd4l, Nefh, Nefl, Nefm, Nek7, Nell2, Neto2, Nfib, Nfkbia,
Nlgn1, Nmnat2, Nmt1, Notch2, Npas2, Npl, Nptn, Nptx1, Npy1r, Nr2f1, Nr2f2, Nrgn, Nrip3, Nrxn1, Nrxn3, Nsf, Nsg1, Nsg2, Nt5dc2, Ntrk3, Nudt10, Nupr1, Nxt2, Olfm1, Opa1,
Opcml, Oprk1, Osbpl11, Osbpl8, P2rx7, P4ha2, Pafah1b1, Paip1, Pak2, Pak5, Pak6, Palld, Papss2, Pax6, Pcdh11x, Pcdh8, Pclo, Pcmt1, Pcp4, Pcsk1, Pcsk2, Pcsk5, Pde10a, Pde1b, Pde2a,
Pde4dip, Pdlim2, Pdlim4, Pdlim7, Pdp1, Pdpk1, Pdyn, Pdzd2, Pecam1, Peg10, Peg3, Penk, Pgap4, Pgrmc1, Phactr1, Phf24, Phlda1, Phyhip, Pi4ka, Pidd1, Piezo2, Pkp4, Plcb1, Plce1, Plcl2,
Plin1, Plk2, Plod2, Plppr1, Plppr4, Plscr4, Pltp, Plxnb2, Pmp2, Ppfia1, Ppfia4, Ppp1r16b, Ppp1r1a, Ppp1r7, Ppp3ca, Ppp3cb, Ppp3r1, Prdx6, Prepl, Prkag2, Prkar2b, Prkcb, Prkcd, Prkcg, Prkch,
Prkd3, Prkx, Prmt8, Prpf40a, Prr7, Psd, Psd3, Psmc3, Psrc1, Ptbp1, Ptprc, Ptprk, Ptprn, Ptprn2, Ptpro, Ptprr, Ptprt, Pxdc1, Rab13, Rab26, Rab29, Rab3a, Rab6a, Ralyl, Rap1gap,
Rap1gap2, Rapgef3, Rapgef4, Rarb, Rarres2, Rasgrp1, Rasgrp2, Rasl12, Rbfox1, Rbfox2, Rbm6, Rbp4, Rbpj, Rcan2, Recql, Rfk, Rftn1, Rgs1, Rgs14, Rgs17, Rgs2, Rgs20, Rgs4, Rgs7, Rgs9,
Rhobtb2, Rhobtb3, Ric8b, Rimbp2, Rims2, Rims3, Rin2, Rit2, Rnase4, Rnf128, Rnf41, Rnf6, Rnft2, Rock2, Rph3a, Rreb1, Rtn2, Rundc3a, Rundc3b, Rxrg, Ryr1, Ryr2, Ryr3, S100a11, S100a6,
Sacs, Safb2, Sap30bp, Scaf11, Scamp1, Scg2, Scg3, Scg5, Scn1a, Scn2a, Scn2b, Scn3a, Scn3b, Sdc4, Sec23a, Selenbp1, Sema6a, Septin10, Septin11, Septin5, Serping1, Sez6l2, Sf1, Sh3bp4, Sh3gl2,
Shank2, Sipa1l1, Slc12a5, Slc14a1, Slc1a1, Slc1a6, Slc24a3, Slc25a12, Slc25a4, Slc44a1, Slc4a3, Slc5a3, Slc8a2, Slc9a7, Slco3a1, Slco4a1, Slitrk3, Slitrk5, Smc1a, Smpd3, Snap23, Snap25, Snap91, Snn, Sntg1,
Snx7, Sorbs2, Sorcs3, Spag1, Spag6l, Spag9, Sparc, Specc1l, Spen, Spock3, Sptbn2, Srd5a1, Srpx, Sspn, Ssx2ip, St18, St6galnac5, St8sia3, Stag2, Stk26, Stk3, Stmn2, Styk1, Sub1, Sucla2,
Sulf1, Susd4, Sv2b, Sv2c, Swap70, Syn1, Syn2, Sync, Syncrip, Syne3, Syngr3, Synj1, Synj2, Syt1, Syt17, Syt5, Tac1, Taf9, Tagln, Tagln3, Tax1bp3, Tbc1d9, Tcaf1, Tcf4, Tcf7l2,
Tenm1, Tesc, Tfeb, Tgfbr3, Tgif1, Thoc7, Thy1, Timp1, Tjp2, Tmeff1, Tmem120b, Tmem123, Tmem144, Tmem158, Tmem176b, Tmem255a, Tmem268, Tmem35a, Tmem45a, Tmem70, Tmod1, Tmod2, Tmx1, Tnc, Tnpo1,
Tns1, Tob1, Tob2, Tpbg, Tpd52, Tpd52l1, Tpgs2, Tpm2, Tpst2, Tra2a, Trip6, Trpm3, Tspan13, Tspan6, Tspo, Tspyl1, Tspyl5, Tst, Ttc9, Tusc3, Txnip, Ube2n, Ubxn7, Uchl1, Uchl3,
Ulk1, Uqcrc2, Uri1, Uros, Usp25, Vamp5, Vcam1, Vcan, Vdac1, Vezf1, Vldlr, Vsnl1, Vwf, Wasf1, Wif1, Wls, Wwtr1, Xk, Yap1, Ybx3, Yes1, Ypel1, Ywhah, Ywhaz, Zbbx,
Zbtb16, Zbtb20, Zc3hav1, Zcchc24, Zeb2, Zfp36l1, Zfp36l2, Zmat4

Set: HD Markers In Human Caudate Nucleus (HG-U133B) E-AFMX-6
Study: E-AFMX-6
